Organism: Homo sapiens
Source: BioGRID ORCS
Library: CRISPRn UPS targeted library (Bonifacino, 2019) (CRISPRn, knockout, Cas9)
Format: Pool, phenotype screen
Genes scored: 661
Analysis: MaGeCK
Hit criterion: Score.2 (p-Value) < 0.05
Study: Jia R (2019), PMID 31692446

Hits (22):
- ATG7 (autophagy related 7): MaGeCK Score 2.48e-37
- BIRC6 (baculoviral IAP repeat containing 6): MaGeCK Score 3.57e-19
- UBA6 (ubiquitin like modifier activating enzyme 6): MaGeCK Score 8.27e-16
- CDC16 (cell division cycle 16): MaGeCK Score 0.0011
- UBE2A (ubiquitin conjugating enzyme E2 A): MaGeCK Score 0.00142
- PRPF19 (pre-mRNA processing factor 19): MaGeCK Score 0.00368
- NAE1 (NEDD8 activating enzyme E1 subunit 1): MaGeCK Score 0.00472
- IRF9 (interferon regulatory factor 9): MaGeCK Score 0.00575
- SUMO1 (small ubiquitin like modifier 1): MaGeCK Score 0.00601
- PSMA3 (proteasome 20S subunit alpha 3): MaGeCK Score 0.00628
- PSMB11 (proteasome subunit beta 11): MaGeCK Score 0.00786
- PSMA4 (proteasome 20S subunit alpha 4): MaGeCK Score 0.00795
- RNF182 (ring finger protein 182): MaGeCK Score 0.0105
- FBXL13 (F-box and leucine rich repeat protein 13): MaGeCK Score 0.0112
- TATDN1 (TatD DNase domain containing 1): MaGeCK Score 0.0144
- PSMB1 (proteasome 20S subunit beta 1): MaGeCK Score 0.0157
- HACE1 (HECT domain and ankyrin repeat containing E3 ubiquitin protein ligase 1): MaGeCK Score 0.0179
- ASB5 (ankyrin repeat and SOCS box containing 5): MaGeCK Score 0.0186
- CUL2 (cullin 2): MaGeCK Score 0.0189
- TRIM35 (tripartite motif containing 35): MaGeCK Score 0.0245
- PSMB5 (proteasome 20S subunit beta 5): MaGeCK Score 0.0255
- PSMD7 (proteasome 26S subunit, non-ATPase 7): MaGeCK Score 0.0272

Screen: Regulators of LC3B ubiquitination in H4
Authors used a GFP LC3B reporter to look for genes whose KO results in accumulation of LC3B suggesting the gene participates in LC3B ubiquitination and degradation
Cells: H4 (Glioma Cell Line)
Setup: Timecourse, 7 Days
Phenotype: protein/peptide accumulation
